GSE162037 Mrp4- Mm WAT
Homo sapiens, Enrichr library Diabetes Perturbations GEO 2022

Study: GSE162037
Set type: genes differentially expressed in disease samples or models against controls
Resource: https://appyters.maayanlab.cloud/#/Gene_Expression_T2D_Signatures

Up-regulated or higher (156):
RIMS1, CADM2, ODF1, DIO3, ADGRF3, HOXA10, KRT4, MYO18B, SPINK8, GPR87, SHISA3, RAG1, BRINP3, GREM1, CHODL, SPTSSB, SACK1E, ARC, FA2H, STRA6, PRDM6, TPSG1, FASN, LY6G6F, GFRA3,
MPZ, KLF5, PSAPL1, CRISP1, AQP5, CLDN8, KY, ST6GAL2, ANXA13, SPOCK3, FLRT1, ACLY, MMP21, TMEM215, GDPD2, CAPN11, FGFBP3, SACK1B, SNX31, GAL, NIPAL4, PCP4, FNDC5, SHH, S100A9,
GLB1L3, FAT2, WFDC2, SH3BGR, PRSS41, CLDN10, ISL1, UPK3A, CH25H, ISX, PSCA, LMO3, HTR1D, SCN3B, FAIM2, MMP8, MYOC, PCDHA12, SPRR1A, SCN10A, ATP4B, CES4A, RBPJL, SERPINB5, SPHKAP,
HOXA11, ACACA, ACTN3, SHISA9, HOXA13, CXCL10, LYPD2, ACSM3, CHL1, MAL, EGR4, VWA5B2, RSPO2, KRT36, ELOVL6, C2CD4A, RASEF, FOXD3, PCDHA4, GJB6, FOXQ1, LYPD8, CLDN4, ARHGAP36, EGR3,
CNTN6, CYP1A1, LGALS7, CAPN6, RHBG, VWC2, ECEL1, GREM2, L1TD1, PIP5KL1, UPK1A, CPNE4, SLC25A48, FKBP6, DCT, GJB4, RASGEF1C, GPA33, SLC6A4, PLCH2, RNASE13, SORCS1, SMCP, SIM2, SLC2A5,
CAPN13, HEMGN, RIPK4, TREM1, UCP1, PARM1, ADCY10, ALDH3A1, KRT5, LUZP2, GABRG1, WNT4, KRT20, JCHAIN, UPK2, SYT8, HPCA, KRT76, SHISA8, CSF3, IVL, CITED1, TMEM79, ACSS2, NCAM2,
RNF223, LBX1, BMP8B, TMEM114, SELE, EGR1

Down-regulated or lower (163):
A1CF AADAC AADAT ABCB11 ABCC2 ACOX2 ACSM1 AFM AGMAT AGXT AHSG ALB ALDOB AMBP AMDHD1 APCS APOA1 APOA2 APOA4 APOA5 APOB APOC3 APOF APOH APOM
AQP8 ASGR1 ASPDH AZGP1 BAAT BBOX1 BHMT C8B C9 CALML3 CDH16 CDHR5 CFHR2 CFI CIDEB CIMIP4 CLDN2 CLEC4F CLRN3 CPB2 CPN1 CPS1 CREB3L3 CRP CRTAC1
CUZD1 CYP1A2 DAO DIO1 DMGDH DNAH11 DNAJC22 DNASE2B DPYS DRC12 DRC7 ELOVL2 ELOVL3 ENTPD8 F12 F13B F2 F9 FABP1 FABP2 FAM216B FBP1 FGA FGB FGFR4
FGG FHAD1 FTCD GC GCKR GGT1 GHRH GJB1 GNMT GPR50 HABP2 HAMP HAO1 HGD HNF1A HNF4A HPD HPX HRG HSD17B13 HSD17B2 HSD17B6 INHBC INHBE ITIH1
IYD KLKB1 KNG1 LECT2 LIPC LRIT1 MAT1A MBL2 MIA MIA2 MMP7 MSTN MT3 NAGS NME9 NR0B2 NR1I2 NR1I3 NTSR1 OTC PAH PIGR PIPOX PKLR PLA2G12B
PLG PROC PRSS56 PZP RGN SERPINA10 SERPINA11 SERPINA6 SERPINA7 SERPIND1 SERPINF2 SFRP5 SFTPA1 SLC10A1 SLC17A2 SLC17A3 SLC17A4 SLC22A1 SLC27A2 SLC27A5 SLC30A10 SLC38A3 SLC7A9 SNTN SPP2
SRD5A2 STYX TM4SF19 TM4SF4 TMEM212 TRDN TTR UGT1A9 UGT2A3 URAD UROC1 VSIG8 WFDC8
